Set: Ornidazole_NCI-H1792
Species: Homo sapiens
Database: Harmonizome dataset Tahoe Therapeutics Tahoe 100M Perturbation Atlas
Description: Ornidazole perturbation in NCI-H1792 cell line (Tahoe Therapeutics)
Set type: drug perturbation
Association: gene-drug perturbation associations by differential expression of gene following drug perturbation
Measurement: gene expression by RNA-seq

Increased expression (100):
NAMPT, FAM13A, UBR5, GOLGA4, AKAP12, UBA6, RICTOR, KDM2A, HELZ, PRELID2, DLG1, GPRC5A, NGLY1, ZNF292, PDK3, FBXL13, TRIO, HIF1A, WAC, GBE1, RNF145, FHIP1A, SETD5, ESYT2, COG5,
NPEPPS, USP3, PIK3C2A, P4HA1, LRRC49, GPC6, KDM3A, OGA, RBMS3, PTPRR, ITCH, SBF2, SMAD3, PIAS2, AP3S1, TFPI, ERO1A, CD109, RUNX2, TAS2R14, HERC4, NBAS, KMT2C, UGCG, VEGFA,
MMAB, PHF21A, USP34, ZFAND3, YEATS2, MLLT10, PPP2R2A, RUNX1, MYOF, PARP8, RAB8B, SRP54, MINDY2, KANSL1, MXI1, BIRC6, CNOT2, BHLHE40, PFKFB4, TAF15, PRKRIP1, ZCCHC7, COPA, LUC7L3, UACA,
ZNRF1, MBNL2, CDC73, C1GALT1, ANKRD11, SUCO, TPD52, NFAT5, USP37, GARS1, FBXO42, RAB6A, OTUD7B, TNKS, PELI1, AVL9, QKI, PTBP2, ESCO1, SLC44A1, ATP13A3, RIOK3, SLTM, AAK1, MAP3K2

Decreased expression (100):
- VIM (vimentin)
- GAPDH (glyceraldehyde-3-phosphate dehydrogenase)
- CD44 (CD44 molecule (IN blood group))
- PCBP2 (poly(rC) binding protein 2)
- TMSB10 (thymosin beta 10)
- UBC (ubiquitin C)
- PITPNC1 (phosphatidylinositol transfer protein cytoplasmic 1)
- CXCL8 (C-X-C motif chemokine ligand 8)
- LOX (lysyl oxidase)
- CAMK1D (calcium/calmodulin dependent protein kinase ID)
- FN1 (fibronectin 1)
- GLCCI1 (glucocorticoid induced 1)
- NRG1 (neuregulin 1)
- MT2A (metallothionein 2A)
- ENO1 (enolase 1)
- AHNAK (AHNAK nucleoprotein)
- TFPI2 (tissue factor pathway inhibitor 2)
- CDH13 (cadherin 13)
- CD55 (CD55 molecule (Cromer blood group))
- MTSS1 (MTSS I-BAR domain containing 1)
- SIPA1L1 (signal induced proliferation associated 1 like 1)
- TIMP1 (TIMP metallopeptidase inhibitor 1)
- STC1 (stanniocalcin 1)
- PTMA (prothymosin alpha)
- RPL23 (ribosomal protein L23)
- RPLP1 (ribosomal protein lateral stalk subunit P1)
- MAP4K4 (mitogen-activated protein kinase kinase kinase kinase 4)
- EEF2 (eukaryotic translation elongation factor 2)
- ANTXR2 (ANTXR cell adhesion molecule 2)
- HSPA5 (heat shock protein family A (Hsp70) member 5)
- FTL (ferritin light chain)
- SDK1 (sidekick cell adhesion molecule 1)
- TM4SF1 (transmembrane 4 L six family member 1)
- PKM (pyruvate kinase M1/2)
- SCD (stearoyl-CoA desaturase)
- ARHGAP5 (Rho GTPase activating protein 5)
- PARP14 (poly(ADP-ribose) polymerase family member 14)
- GFPT2 (glutamine--fructose-6-phosphate transaminase 2)
- PHLDA1 (pleckstrin homology like domain family A member 1)
- TPT1 (tumor protein, translationally-controlled 1)
- IFI6 (interferon alpha inducible protein 6)
- AGAP1 (ArfGAP with GTPase domain, ankyrin repeat and PH domain 1)
- ITPR1 (inositol 1,4,5-trisphosphate receptor type 1)
- NTN4 (netrin 4)
- RABGEF1 (RAB guanine nucleotide exchange factor 1)
- LDHA (lactate dehydrogenase A)
- AKAP13 (A-kinase anchoring protein 13)
- SEMA3A (semaphorin 3A)
- JUN (Jun proto-oncogene, AP-1 transcription factor subunit)
- ABL2 (ABL proto-oncogene 2, non-receptor tyrosine kinase)
- FBN1 (fibrillin 1)
- SOD2 (superoxide dismutase 2)
- MAGI2 (membrane associated guanylate kinase, WW and PDZ domain containing 2)
- DPYD (dihydropyrimidine dehydrogenase)
- FAM20C (FAM20C golgi associated secretory pathway kinase)
- IQGAP1 (IQ motif containing GTPase activating protein 1)
- POTEF (POTE ankyrin domain family member F)
- SERPINE2 (serpin family E member 2)
- RPS19 (ribosomal protein S19)
- PALM2AKAP2 (PALM2 and AKAP2 fusion)
- IFI16 (interferon gamma inducible protein 16)
- B2M (beta-2-microglobulin)
- RPLP2 (ribosomal protein lateral stalk subunit P2)
- NAP1L1 (nucleosome assembly protein 1 like 1)
- ANKRD28 (ankyrin repeat domain 28)
- NUMB (NUMB endocytic adaptor protein)
- EIF1 (eukaryotic translation initiation factor 1)
- DIP2C (DIP2 acetate--CoA ligase C (putative))
- RPS27A (ribosomal protein S27a)
- HSP90AB1 (heat shock protein 90 alpha family class B member 1)
- HMGA2 (high mobility group AT-hook 2)
- S100A6 (S100 calcium binding protein A6)
- SAMD9 (sterile alpha motif domain containing 9)
- OSMR (oncostatin M receptor)
- EXT1 (exostosin glycosyltransferase 1)
- NRP1 (neuropilin 1)
- ABTB2 (ankyrin repeat and BTB domain containing 2)
- BTG1 (BTG anti-proliferation factor 1)
- PTPN12 (protein tyrosine phosphatase non-receptor type 12)
- IL1B (interleukin 1 beta)
- APBB2 (amyloid beta precursor protein binding family B member 2)
- ZSWIM6 (zinc finger SWIM-type containing 6)
- MARCKS (myristoylated alanine rich protein kinase C substrate)
- MAML3 (mastermind like transcriptional coactivator 3)
- CDK14 (cyclin dependent kinase 14)
- EGR1 (early growth response 1)
- EMP1 (epithelial membrane protein 1)
- TNNC1 (troponin C1, slow skeletal and cardiac type)
- LOC102724023 (glutamine amidotransferase class 1 domain containing 3B)
- LTBP1 (latent transforming growth factor beta binding protein 1)
- CALR (calreticulin)
- TRPS1 (transcriptional repressor GATA binding 1)
- CANX (calnexin)
- HDLBP (high density lipoprotein binding protein)
- HLA-B (major histocompatibility complex, class I, B)
- MAN2A1 (mannosidase alpha class 2A member 1)
- CLMP (CXADR like cell adhesion molecule)
- IGF1R (insulin like growth factor 1 receptor)
- MSRB3 (methionine sulfoxide reductase B3)
- OSBPL8 (oxysterol binding protein like 8)
